Gene list: GSE92589 2 V 1 SIROLIMUS MOUSE
Species: Mus musculus
Database: Enrichr library RummaGEO DrugPerturbations 2025
Study: GSE92589
Set type: genes differentially expressed after treatment with a drug or compound
Resource: https://rummageo.com/

Up-regulated or higher (59):
Ndufa6, Lrrc32, Rpl19, L3mbtl1, Rpl3, Cox7a2l, Serinc3, Insyn2b, Sun2, Rpl11, Spop, Cela2a, Yipf4, Smad7, Lrrn2, Zswim4, Syf2, Kcne1, Gas6, P2rx7, Fxr1, Bcas3, Rps25, Eif3k, Snx18,
Rbm20, Rps26, Spem1, Eif4b, Npm1, Mrpl24, Ccni, Selp, Pax2, Pold4, Dcaf12, Lhx5, Eef2, Ndrg3, Eif3m, Maff, Lats2, Asdurf, Rpl24, Rora, Ttc33, Cnn2, Tspear, Kdelr1, Qars1,
Rp1l1, Bckdha, Chmp1b, Lmbr1l, Rps18, Rpl7a, Eif3l, Chp1, Supt4a

Down-regulated or lower (59):
Aars1 Agfg2 Aldh1l2 Cdc27 Cdc42ep5 Clstn2 Dbt Dcps Ddit3 Ddit4 Dna2 Dolpp1 Dpf1 Dydc1 Dynlrb2 Elovl6 Entrep3 Eprs1 Exog Fam171b Fancm Fen1 Haus6 Hells Hnrnpdl
Hspa5 Hspa9 Ly6g6d Matcap1 Mms22l Mybl2 Nfyc Nrk Nup107 Nup205 Pcdh11x Pcdhgc3 Plekhh3 Poglut3 Rpa2 Ptgir Rcor2 Rhoh Scgb3a1 Sec14l1 Serpinh1 Sesn3 Sipa1 Slc1a4 Srsf3
Syt2 Telo2 Tgif2 Tipin Tmx2 Tpmt Tsc2 Uhrf1 Zfp367
